Organism: Homo sapiens
Source: Harmonizome dataset LINCS L1000 CMAP CRISPR Knockout Consensus Signatures
Set type: gene perturbation
Association: gene-gene associations by differential expression of gene A following perturbation of gene B
Measurement: gene expression by L1000 assay

Increased expression (250):
BMP4, COPS7A, RNASE1, FOXF1, GNAS, MSX1, DNAJA3, CFB, CXCL14, MTUS1, SST, DES, PLTP, TSPAN13, MDK, AGR2, ENPP2, SLC75A1, S100P, LMO2, VWF, CPB1, PIK3C2B, PBX1, LSM5,
FABP4, ETS2, CADPS2, CTSH, APOD, MSLN, PLAT, NMU, A2M, KCNK3, MGP, REEP1, NIBAN1, TPM2, SLC24A3, SPARCL1, HBB, FGFR1, PTGS2, ATP5ME, TCIM, TIMP1, BST2, PAN2, IGFBP2,
ANO1, MECOM, CD36, SYNM, CHN2, FGFR3, BTBD3, CHN1, MFAP4, VCAM1, ZFP36L1, ACKR3, MEIS1, DAAM2, PLEKHA5, KANK2, YBX3, C1R, HNRNPH3, AHR, HAT1, NPY, COL4A5, HSPB8, MT1M,
TNFSF10, RYR1, SEPTIN10, FCGRT, DPT, REG3A, HERC5, REV3L, SUB1, OSR2, C1QA, COL15A1, MAGEB2, LRIG1, HSPB1, CCNL2, INSIG2, ADGRG2, TOB1, INPP5A, MXRA5, CST3, ENPEP, IL6ST, STAT3,
IGF1, HAUS3, UAP1, CEMIP2, MX1, RGS5, NNMT, OBSL1, GNA11, CTBP1, RHOBTB3, SLBP, SMARCC2, KCNS3, NIT1, CFH, DKK1, ANXA3, FIS1, TRAF5, EPS8, H1-0, HNRNPA3, CD99, GARS1,
ITGA6, PGC, RAD51AP1, RAPGEF5, GPNMB, CDH5, DUT, EGFL6, SPRY1, ATP5F1E, G0S2, LYPD1, IFIT1, NCKAP1, ZDHHC11, PTP4A3, ADGRF5, NSD2, FRZB, MBD1, GABRE, FGF13, KLHL23, PHIP, CHRDL1,
KANSL2, ATP2A2, DCHS1, CD93, HOXD1, BBS1, RAB13, PLA1A, HLA-B, PNN, CEBPA, MTX2, TPSAB1, SOX17, KAZN, RNF4, SPON2, NBL1, DYNLL1, PROCR, SCGN, FBLN2, C1QTNF3, HOXB2, STAT6,
ALDH1A1, CAV1, ARID1A, AADAC, MRFAP1L1, FAM193A, ITIH5, ARID4A, HNRNPR, PCGF2, LTBR, KIAA0232, PRELID3B, TPBG, DMPK, UBE3B, SPON1, NR4A2, EPHA4, GUCY1A1, ABCA5, ADD1, TBX3, GYG2, RNF43,
WDFY3, HNRNPDL, FBXO21, FLT1, NCK2, HSP90B1, SEZ6L2, ARHGAP29, MAEA, AQP1, RBM26, PHKA2, FBXL12, MAP3K4, CA2, LDHB, SKIC2, KIF5B, ID1, HLA-DRA, LYZ, CDCA3, CPE, REV1, MTMR11,
MPPED2, SYCP2, ZBTB18, ZNF638, P4HB, ZHX2, WBP11, DUSP12, HECA, DYNLRB1, PCDH17, ITPR3, DOCK9, CLU, IL6, ARGLU1, PCGF3, HOXA11, PTCH1, ERBIN, TSPAN9, CLEC3B, SOX11, FOXF2, REG1A

Decreased expression (250):
KRT14, ATP6V1D, RGS4, HTRA1, XPO7, WDR7, KRT15, HOPX, ADM, IKBKE, LTF, TIMM22, CRYAB, NID2, DSP, PI3, S100A7, MAL, CTSD, THBS2, CA12, SNCA, VNN1, CDH1, PLS3,
CHI3L1, GABRP, MMP12, PDZK1IP1, SLC27A2, DPYD, RFTN1, SCGB2A2, SFRP4, SERPINE2, RCBTB2, NEBL, PHLDA2, ACLY, LRRN3, CSTA, CLIC3, GJA1, S100A9, MUC5B, BPIFA1, S100A8, KRT5, CLTB, ATP6V0D1,
KRT1, NPIPB3, AKT3, BCL2A1, BPGM, BTK, PBX3, ABAT, BAX, CYBB, KLHDC8A, CD59, SOX10, FHOD3, MZB1, BBOX1, GUCY2C, FGFBP1, CD52, CXCL12, LEFTY1, KRT16, PTK2B, HSPA6, VAV3,
CRABP1, DNTT, SIRPA, RASGRP1, FXYD2, STK38, DDX11, ACTA2, GAP43, TRIM29, UPP1, DIO1, GNLY, FCGBP, TUBB2A, SHB, TXNL1, SDC1, ATP8B4, TREM1, GBE1, ANXA2P2, GSTZ1, WASHC4, CEP15,
COBL, DDR2, CDHR1, DIRAS3, ATP6V1B2, TLR4, ZNF91, VPREB1, DCT, OPN3, TEX10, NOX1, IKZF1, INHBA, RNF125, MFGE8, ANGPT1, TRAPPC6A, FERMT1, PIK3CD, UGP2, SLC5A6, KCNJ15, ARHGAP22, SCO2,
PITX3, ARL4C, EVI2A, TALDO1, POLR2D, ATP8A1, LSP1, ACAA2, CAST, GZMB, IL2RG, NEDD9, LTB, CLEC7A, BLNK, LXN, KCNAB2, BPHL, ADK, GATAD2A, CD177, VEGFA, AP1S2, STAC, TTC39A,
ENC1, MAFB, CTSZ, FCN1, POSTN, CLEC4A, BASP1, VPREB3, SND1, PPP2R2A, BAMBI, LYN, EIF2S1, NPR3, RGS17, DPP4, ZIC1, SERPINB3, DACT1, HSD11B2, CCL5, LPXN, FCGR2B, PADI2, KLK13,
ADO, KRT23, PRF1, F3, PHACTR1, POPDC3, SLC6A14, FMO2, PYCARD, SPRED2, CX3CR1, TAGLN, FGF1, GULP1, WIPF1, NR1H2, SASH3, CNTNAP2, CTSS, NANS, CDH3, NDRG1, PIM1, TMEM158, SALL1,
LAT2, FSD1, SCN3A, ERAP2, CASP2, MMP9, UXT, PTTG1, PLXNC1, PTPN7, CCR2, VNN2, AP1S1, CYP1B1, IGLL1, CCDC81, SLC2A3, IPO7, PTPRO, CHAC1, IL18, CYTIP, ACP5, CRELD2, ABCG2,
CKS2, OSTF1, CXADR, DHFR, GLDC, BSG, VSNL1, FABP7, NEFM, CA4, VCAN, NIPAL3, ERP44, CWH43, CCR5, CD3D, PPBP, SSR3, CARHSP1, DHRS9, STAT4, CD8A, DIPK1A, TSLIG3A, LRRC8D

Set: GPR61
G protein-coupled receptor 61. This gene belongs to the G-protein coupled receptor 1 family. G protein-coupled receptors contain 7 transmembrane domains and transduce extracellular signals through heterotrimeric G proteins. The protein encoded by this gene is most closely related to biogenic amine receptors. [provided by RefSeq, Jul 2008] (NCBI Entrez Gene Database, 83873)
Link: https://ncbi.nlm.nih.gov/gene/83873
